# METTL1

Organism: Homo sapiens
Source: CM4AI KOLF21J CRISPRi Gene Perturbation Atlas, Harmonizome

Up-regulated genes (237):
SHB, GSTM5, TRPM1, BHMT, CDHR5, TGM3, KHDRBS2, CCL18, GOLGA8A, EXOC1L, EFCC1, RTN3, GPR150, RANBP3L, TMEM88, C1QTNF9, NME5, ALAS1, EXTL2, LAMB3, NDP, FGF7, DNAAF1, FGF9, POMGNT1,
PCDHGA3, HAO2, CIMAP2, RAX, C2orf66, NPIPB9, KIF2B, LRRC46, CFAP299, LOXL2, GP5, ZNF892, UGT1A8, LRRC1, SERPINA5, IFT70B, KLF1, PCDHB1, LHX6, HEMGN, CEACAM16, POU4F1, PRRX1, BEST3, FREY1,
SYCP2, APBB1IP, ALOX15, GNLY, TRAF3, ASPA, ITGAL, ZNF57, ELAVL4, EPB41L3, CYP26C1, IQUB, PRR35, MYO7B, FAM90A1, GOLGA8M, STAR, NPY2R, B4GALT2, OR56A5, TMEM14B, EFCAB3, CIRBP, GPR137B, PDCD1,
ITPKA, OSTN, LRRC25, LRTM2, SACK1A, PDCD5, PLIN1, DUOXA1, UMOD, B4GALNT3, MEP1B, PSD2, PNOC, TEKT2, SPNS1, DLX3, FABP12, LRIT3, TRIM7, NLRP5, ASIC2, DNMT3A, PDE6A, SERPINB10, CFB,
SGCG, PHGR1, UBE3C, XAF1, CLIP4, DEPDC1B, TMEM236, CCDC149, DSG4, TLR5, EMC1, PGLYRP3, PEX16, HRH1, ZSCAN2, NLRC3, CHST5, PLA2G4E, NEK7, ATP2B1, CGB2, SLC2A10, TMEM31, FYB1, ITGBL1,
TBC1D10C, OR2A1, GMNC, LRRN4CL, MSX2, PENK, NOG, SIT1, KCNV1, GLP2R, CENPQ, GOLGA7B, PLEKHM3, SCG2, TRIM13, SPDYE4, METAP2, ZNF658, PTPRQ, ACOT12, NUTM2D, BAAT, SLC37A1, ABCA4, PRRT1B,
TRIM29, AMER3, DEFB1, SEPTIN14, PLCZ1, ACRBP, GIGYF1, GPR132, DHX34, ERP27, LILRA4, FITM1, MACROD2, OR13A1, NKX6-2, MGAM2, PANK3, SMPD1, SCN10A, ACTN4, MYL10, GRIN1, MPZL3, DCLK1, SLC15A1,
CDH5, ABHD16B, TPCN1, IFIT2, STX11, SIGLEC11, CRB1, RAP1GDS1, RAB41, SPATA31H1, PRTFDC1, SI, GPATCH2, DBH, STEAP4, S100A2, PEX5L, TTC7B, MAGED4B, SRGN, OCLN, SHC4, TMEM217, GABRG2, PDE4A,
FFAR4, CD68, HMX1, DHRS11, FGFR3, ING4, POU3F4, GARIN4, OR2AG1, CIMAP1B, LGALS4, NHSL1, ANGPTL3, MYO16, EOMES, ANGPTL5, IRGM, CTXND2, CCNT1, MB, CEP120, KLK15, MUC13, ZCCHC18, CRACDL,
PCDHB11, ZNF324B, WDR38, TXLNB, MUC5B, CDV3, CEP295NL, HHIPL2, TMEM121, F9, ANKRD6, NACA2
